Organism: Homo sapiens
Source: CM4AI KOLF21J CRISPRi Gene Perturbation Atlas, Harmonizome

Up-regulated genes (188):
ABCC9, C11orf16, RSPO4, SPMIP3, PLPP4, NRSN1, GSTM5, ATOH8, FOXD4, PKD2L1, PRRT2, C8G, MYL10, SASH1, RPP30, TBC1D3I, POU2AF1, WDFY4, SCGB1A1, DNAAF6, LPAR5, CKAP4, ZAR1, SORCS1, PRSS54,
TXLNB, SLC10A4, WASHC2A, HELT, IL40, POTEI, TPPP2, TFF2, SPATA4, SAA2, BPIFB1, CA6, PPP1R14D, OR51A7, NXPH3, MFAP5, NPIPB8, OSBPL1A, PRRT4, GRP, GABRD, ZNF705D, CATIP, STAP1, NT5C1A,
MAGEA10, ELOA2, SPNS3, TTC9B, CLEC2A, HEATR9, FETUB, A3GALT2, H4C12, TADA2B, CRYGN, LCLAT1, SYTL5, CAPSL, QRFP, FGF7, USP30, ANKRD2, APOL6, EPX, MMP28, ADGRE3, LRRC3C, TMEM132C, FRG2C,
C1QL2, GOLGA6L4, SCN2B, CEACAM8, SPMIP1, C9orf152, HTR3D, BEND2, GLS, BOD1L2, GSC, PRR29, CLEC18A, NMUR2, CCL15, PAX7, RERGL, LRRC38, SAMD11, C3AR1, FGD2, DNAJC5B, LTB4R2, MCEMP1, UNC45B,
MYF6, SMIM35, ADAMTS19, SAA1, ARMH2, CCDC142, RORC, NPSR1, CSHL1, FGF21, AP1G2, REELD1, ARHGAP11B, ZPLD1, CCR8, WT1, GPR37L1, CPA1, SYCP1, SPATA22, TM4SF1, IZUMO4, PCDHA6, ASGR2, GJA10,
DDX28, TAS2R10, SLC11A1, B3GNT8, PPP1R3G, VWA3B, MCHR2, CXorf65, RAX, TBATA, EQTN, LRRC10B, HBE1, CLEC1A, ASB5, KLHL1, DEFB108B, RASAL2, KCTD9, KCNC2, ANLN, SPRR1B, GBP2, THTPA, FOXG1,
PFKP, YIPF7, SCRT1, COPZ2, FOXS1, WASL, RBP4, SYT7, H3-5, RIMBP3C, NEURL2, WDFY1, MLC1, SMCO1, SPATA31G1, SPDEF, PTHLH, OR1L8, SLMAP, FOSB, R3HDML, POLR3GL, ABCC11, CATSPER1, RNF175,
MYOCD, HUS1B, OR4D9, TNFSF15, GRIA2, PRSS57, TMEM52B, NUTM2B, PLVAP, ENTPD3, ELAVL4, C1orf141, SLAMF6

Silenced gene: DHRS7
